Organism: Homo sapiens
Source: Harmonizome dataset LINCS L1000 CMAP CRISPR Knockout Consensus Signatures
Set type: gene perturbation
Association: gene-gene associations by differential expression of gene A following perturbation of gene B
Measurement: gene expression by L1000 assay

Increased expression (249):
AMIGO2, PLAAT3, CCNA2, S100P, GATA6, SPRY2, TAGLN, LGALS3BP, HSPB8, LYN, HSPA1A, AMOTL2, CXCL9, CHAC1, DUSP5, CTH, ZBTB20, C2CD2, AEBP1, RRBP1, PHACTR2, TFF3, G0S2, C7, CEACAM6,
NEFH, CHD7, CDC20, SFRP4, NAV2, IRS2, S100A11, FRS2, TCIRG1, KRT7, CRYAB, CCN2, TFPI2, ARGLU1, CNTN1, SERPINA1, MTCL1, AOC1, P3H2, QSOX1, IRS1, NOTCH2NLA, GPX3, PROCR, TYMS,
ZFPM2, BST2, SLC7A5, SKIC2, THBS1, TMEM176B, AKAP8, DDX3X, LGR4, MBL2, LSM5, FBN2, SCPEP1, TNS3, DPYSL2, TCN1, LIPG, MSL2, COL4A3, FNDC3B, SLC22A3, COL16A1, GALC, RGS4, EPB41L3,
RIN2, PTK2B, SMAD7, SCGB2A1, NR2F6, CDK11A, CPB1, PNISR, MPRIP, ZFAND5, RND3, TPM1, PLEKHM1, IFI27, CST3, SAFB2, ZNF160, SLC75A1, GBP1, WARS1, CRISPLD2, CD320, MT1H, ASNS, VEGFA,
COL9A2, AXL, MLPH, HK2, SYNE1, SLC19A2, SLTM, FBXW12, POU2AF1, PTPRE, ATP1B1, DNAJB2, CYBB, CXCL13, DMXL2, LY6E, LGR5, THBS4, MAPK8IP3, RET, SLC38A1, PFKFB3, PDGFRA, SERPING1, ATP2A3,
LAMP5, HGF, BASP1, SLCO1B3, LUC7L3, CTSD, RAB8A, GEM, VPS13C, ABCC3, SPATA20, S100A4, CHIC2, PPM1B, MICAL1, HNRNPM, NEAT1, SLC20A1, YTHDC1, C2CD5, TNFRSF25, SMC1A, KRT18, ACTC1, KDM6A,
MFGE8, HNRNPD, MUC5B, DYNLL1, SCD, FBLN1, CDKN1A, CCL19, ARMCX1, PLCB4, SQSTM1, RHOBTB3, SCAF4, TYMP, LAMB1, CD81, CRISP3, ANK2, STK10, RGS16, AGR2, DDAH1, JAG1, FSTL1, LRRC8D,
TFF2, EML3, PRRC2C, CALCA, PTP4A2, ADIRF, LAMP1, PCP4, HMGN3, HSPB1, ZBTB10, SRRM2, ANXA5, STK26, NOTCH2, GPX2, BMP2, APOC1, PDLIM5, EPS8L2, TPD52L2, SIDT2, RBM26, MT1E, KIF1A,
TNNC1, UBR4, ACTN4, DUSP1, MAGEA3, XIC, DACT1, AOX1, MTMR11, CTSZ, STK38, PRR11, PDIA3, CXCL11, CDKN2A, ABCA2, RABGGTB, FZD2, ABCA8, SIX1, PLIN1, CA3, WSB1, TUBB6, TXLNA,
GGT1, LTBP4, ST3GAL5, NCOA2, EPHA2, LEF1, MINK1, CHP1, PLA1A, MMP9, CCNL2, CHORDC1, UBA1, MYOF, ADAMTSL3, CKM, RBPMS, RBM25, AKAP9, ACADVL, PPARG, IKBKE, NAV3, ARL14

Decreased expression (250):
RGCC, TUBB2A, GRB7, SELENOP, DNM1L, DEFB1, LAMP3, DAXX, SERPINA3, AQP3, SLC1A1, CHN1, ZNF395, CYBRD1, PDE4B, S100A7, GATA3, FGFR3, SCGB1A1, ECI2, IDH2, RPS5, CLEC2B, GARS1, LTF,
KRT5, SDC2, LMO2, CLDN8, NRN1, UQCRC2, NGRN, PSIP1, CSGALNACT1, ST6GAL1, ASRGL1, DHRS9, MIPEP, OXA1L, CD59, SOSTDC1, HEY1, SELL, PI3, GPC3, KYNU, HAT1, DAZAP2, FOXG1, PIP,
FAR2, DHRS3, EIF1AY, MSMO1, GIMAP6, CXADR, KDM3A, CEP68, CLCA2, CD99, SERPINB6, CAMK2N1, GPM6B, GOLT1B, ADO, SPARC, CHI3L2, MAL, CRK, TYRP1, CETN2, TREM1, AQP1, GLUD2, GUCY1A1,
IARS2, XPO7, SLC22A4, VSNL1, FKBP5, LAGE3, IGFBP2, UQCRC1, TNFAIP3, FANCA, RSL1D1, EFNA1, STC1, DRC9, FABP7, CSTA, STEAP1, SIRT3, TFPI, AK4, ACOX2, BCL11A, ESD, BMERB1, MMD,
ERGIC2, FABP1, MYCL, BPHL, DDX11, SPON1, TRPS1, MMP3, TNFAIP6, NQO2, AHSG, EIF3D, F13A1, CD93, GLUL, S100A14, STOM, MPZL2, TMEM231, IMPDH2, ALDH1A2, MXI1, RNF144A, WNT5A, ADD3,
CALCRL, GIMAP4, NHS, PLGRKT, CD52, IDE, APOO, NCOA4, DALRD3, MLF1, C1orf115, TMEM204, BID, PTPRZ1, CIAO3, RPRD1A, SLC15A2, STON1, EXOC5, APOB, TCTA, PLEKHA1, ITIH2, SINHCAF, TNC,
CD74, CPVL, RNASE1, HCRT, LORICRIN, SET, ZFP36L2, H2AC25, ERGIC3, F3, ACP6, HLA-DRA, CRIP2, ETFB, ITGA6, SPRR1B, HLA-DRB1, SMARCA1, NRGN, CLDN10, RPS4Y1, GDE1, TAL1, COL1A2, LPAR6,
SNAPC3, UBE2E3, OXSM, DRG1, PRKRA, IQCK, DSP, PLPBP, AQP4, GATM, IFT46, DCTN4, SLC25A12, ANKS1B, TMEM45A, CLCA4, SLA, SSR1, NDUFA8, F2RL1, IL1R1, IFT52, AREG, MPHOSPH6, MAN1A1,
UGP2, CHN2, CIB1, PITPNC1, RPL29, TAF9B, LRIG1, RPP40, SKP1, RGS10, SAR1B, UFC1, DCAF10, MRPS7, ST14, SHROOM2, EIF3I, HPF1, CFH, ARL5A, BSPRY, PLCG2, HILPDA, NDP, HOPX,
PSMD10, IFNGR1, CD34, IFRD2, DEPP1, RPL14, MAGT1, ANGPT2, PRKCH, TCTN3, ILF2, NIBAN1, EIF3K, FMO5, MRPL40, TACSTD2, HMGCS1, CCT4, IRF6, S100A2, PCK1, GUCY1B1, BCAT1, BTG3, STAT5B

Gene set: SIRT1
sirtuin 1. This gene encodes a member of the sirtuin family of proteins, homologs to the yeast Sir2 protein. Members of the sirtuin family are characterized by a sirtuin core domain and grouped into four classes. The functions of human sirtuins have not yet been determined; however, yeast sirtuin proteins are known to regulate epigenetic gene silencing and suppress recombination of rDNA. Studies suggest that the human sirtuins may function as intracellular regulatory proteins with mono-ADP-ribosyltransferase activity. The protein encoded by this gene is included in class I of the sirtuin family. Alternative splicing results in multiple transcript variants. [provided by RefSeq, Dec 2008] (NCBI Entrez Gene Database, 23411)
Link: https://ncbi.nlm.nih.gov/gene/23411
